Organism: Homo sapiens
Source: Enrichr library LINCS L1000 Chem Pert
Set type: genes differentially expressed after treatment with a drug or compound
Resource: https://clue.io/

Up-regulated or higher (33):
- C5 (complement C5)
- ITFG2 (integrin alpha FG-GAP repeat containing 2)
- OLFML2B (olfactomedin like 2B)
- CNDP2 (carnosine dipeptidase 2)
- ACHE (acetylcholinesterase (Yt blood group))
- AURKA (aurora kinase A)
- OPLAH (5-oxoprolinase, ATP-hydrolysing)
- LDB3 (LIM domain binding 3)
- NMT1 (N-myristoyltransferase 1)
- URI1 (URI1 prefoldin like chaperone)
- REX1BD (required for excision 1-B domain containing)
- ELK4 (ETS transcription factor ELK4)
- BZW1 (basic leucine zipper and W2 domains 1)
- ABCG1 (ATP binding cassette subfamily G member 1)
- PPP1R9A (protein phosphatase 1 regulatory subunit 9A)
- MAP4K5 (mitogen-activated protein kinase kinase kinase kinase 5)
- LOC100508797
- GLO1 (glyoxalase I)
- TMEM109 (transmembrane protein 109)
- KRT5 (keratin 5)
- HCG4B (HLA complex group 4B)
- CCL5 (C-C motif chemokine ligand 5)
- DSP (desmoplakin)
- IL6ST (interleukin 6 cytokine family signal transducer)
- PNOC (prepronociceptin)
- ECD (ecdysoneless cell cycle regulator)
- CHN2 (chimerin 2)
- ASMTL (acetylserotonin O-methyltransferase like)
- NALF2 (NALCN channel auxiliary factor 2)
- ANGPT2 (angiopoietin 2)
- GDI2 (GDP dissociation inhibitor 2)
- EIF4E2 (eukaryotic translation initiation factor 4E family member 2)
- LPGAT1 (lysophosphatidylglycerol acyltransferase 1)

Down-regulated or lower (38):
- ADAM28 (ADAM metallopeptidase domain 28)
- ADGRL4 (adhesion G protein-coupled receptor L4)
- AGL (amylo-alpha-1,6-glucosidase and 4-alpha-glucanotransferase)
- AKR1A1 (aldo-keto reductase family 1 member A1)
- ALMS1 (ALMS1 centrosome and basal body associated protein)
- APLNR (apelin receptor)
- ATXN1 (ataxin 1)
- ATXN2L (ataxin 2 like)
- BBIP1 (BBSome interacting protein 1)
- CAMK2B (calcium/calmodulin dependent protein kinase II beta)
- CD24 (CD24 molecule)
- CLN8 (CLN8 transmembrane ER and ERGIC protein)
- DNAH3 (dynein axonemal heavy chain 3)
- DYRK1B (dual specificity tyrosine phosphorylation regulated kinase 1B)
- EPHA3 (EPH receptor A3)
- FBRS (fibrosin)
- FOXD2 (forkhead box D2)
- HEY1 (hes related family bHLH transcription factor with YRPW motif 1)
- HTR3A (5-hydroxytryptamine receptor 3A)
- IDH1 (isocitrate dehydrogenase (NADP(+)) 1)
- ITM2B (integral membrane protein 2B)
- KIF18B (kinesin family member 18B)
- LILRB3 (leukocyte immunoglobulin like receptor B3)
- MSX1 (msh homeobox 1)
- NPEPL1 (aminopeptidase like 1)
- NPRL3 (NPR3 like, GATOR1 complex subunit)
- NR3C2 (nuclear receptor subfamily 3 group C member 2)
- NRCAM (neuronal cell adhesion molecule)
- PKLR (pyruvate kinase L/R)
- PPID (peptidylprolyl isomerase D)
- PRDM10 (PR/SET domain 10)
- PTPRF (protein tyrosine phosphatase receptor type F)
- RAC2 (Rac family small GTPase 2)
- REEP4 (receptor accessory protein 4)
- STX1A (syntaxin 1A)
- TBC1D1 (TBC1 domain family member 1)
- ZNF91 (zinc finger protein 91)
- ZSCAN2 (zinc finger and SCAN domain containing 2)

Set: CPC019 HA1E 6H-BRD-K20112532-10.0
